Organism: Homo sapiens
Source: CM4AI KOLF21J CRISPRi Gene Perturbation Atlas, Harmonizome

Up-regulated genes (342):
MYT1, SERF1B, NGB, P2RX1, TAS2R5, C1QTNF12, MANSC4, SEPTIN14, OTULINL, MIER2, NDUFAF3, LDHAL6A, MAP3K7, CATSPERB, APEX1, SMIM41, CYP2J2, RGPD1, KLK6, RP2, ARHGEF39, LSMEM1, SMIM22, MRPS18C, HLA-DMB,
FAM110D, WDFY4, DR1, CRYGB, SPATA25, GJA9, LVRN, CFAP74, SLC61A1, TLE6, ARMC12, ERCC4, UQCRC1, MAFB, THSD1, FOXL2, RRAGD, IFI6, OR2AG2, MLKL, DKK4, SCG2, FOXP2, TNKS2, PLAAT4,
TBC1D28, SFTPD, LBHD1, TCP11X2, TMEM176B, RPL5, TMEM184A, MYO3B, ADGRD2, DMRT1, GOLGA6B, TNFRSF1B, MST1R, CARD14, ANKRD16, ZNHIT3, MAEL, TNNI1, ETV3L, SLC2A9, PRELP, UPK3B, TMPRSS11E, DYNLRB2, ZNF777,
SLC28A1, TMPRSS5, ADH6, CAMK2A, HCLS1, ABRACL, ZPLD1, SSBP4, MSANTD4, AIMP2, ZNF300, AKAP3, ANGPTL3, TMC8, SERPIND1, PNMA5, LPA, ZNF367, WFDC3, ABCA10, SLC52A3, IRX3, KLF7, SAMTOR, PKHD1L1,
DLK1, VCX3B, LY6G6C, GPER1, TPBG, SPATA31E1, CCDC185, PEX1, KLHL32, TRIM15, BUD23, PROZ, RALY, OAZ3, TTC9B, SYNPO2L, RABL2B, PMP2, LIN37, SPRYD4, RTP3, TMEM60, MXRA5, KLF9, CACNG3,
CHST15, SPON2, PCDHB13, SYT10, ATPAF2, TMEM213, FABP9, CA1, LHX2, KICS2, AMER2, SLC10A5, ODAPH, CFI, MORC2, ASB5, CFAP299, B3GNT8, CHL1, RIBC1, HAL, VEGFD, RPS19, DNAJC5G, DRD2,
FAM25A, COPB1, USP48, TINCR, MYH15, CCDC83, KLK2, KCNT1, TMPPE, BHLHE41, ATF1, CNGB1, ZNF830, C7orf57, CAMK1G, TNS2, MAMLD1, IFNE, NUTM2D, NR2E1, CEACAM20, ZNF814, CCDC158, ZDHHC11B, NFIX,
RAMAC, SERPINE1, ADGRG1, C17orf114, HMGCLL1, SHBG, ZNF586, GALR3, ACKR2, ZNF641, SIX1, PGM2, C2, TFAP2C, INPP5J, UBQLN4, SPINT4, LRRC73, LIPH, CRIPTO, GGT6, SPDEF, FSCN3, GRK7, CCDC192,
PDE3A, TAF3, VAPA, ZNF835, CDKN1B, PARP10, SPMIP8, HGD, MEX3A, PFKFB1, HBA2, ARG1, ZNF136, HSH2D, WRNIP1, NNMT, UBE2F, P4HA1, TFPI, GNG8, SERP1, TGM6, GALE, CD160, LRIT3,
COXFA4, RUVBL2, SLC16A8, SHOX2, ZFHX3, SLC25A3, RFPL1, TRIM55, PARP3, ABCG4, SLC19A3, SAG, WNT3, TRPV6, TGM1, ATAT1, ZNF568, PTPRT, RNF222, ZMYM4, STRC, ARMH2, ACSS1, ITGA10, TMEM236,
DRICH1, WFDC8, SOX10, PLA2G2C, YRDC, SIM2, PRSS36, PRSS48, TMEM120B, FAM177B, OIP5, TRPC7, PSTPIP1, HLA-DPA1, OR13G1, RPS17, FRMD1, CD40LG, SPINK2, TMC2, TWIST2, MBNL1, ART1, NACA2, RYBP,
CHRNA10, INSYN2A, TMEM40, PTAFR, BFSP2, PXDC1, RHCG, ANKRD22, OR2V2, DYNC1H1, GTF2A1L, TAS2R3, CD96, TMEM139, PTPN7, KIAA2012, ARL14EPL, LEKR1, CIROP, ISCU, DYNC2I2, LRRC26, HHIPL2, EIF4EBP2, RPLP1,
HNRNPH2, EPOP, NSA2, KLK4, ATP2A2, TMEM168, SPMIP6, BCL7C, DNAJC28, ASB2, E2F3, ADAMTS20, PPARGC1A, SIN3A, GET4, FCF1, SPMIP3, PSMB6, CPT1C, AGXT2, SGCD, PTBP3, KCNH3, AMDHD1, ZNF212,
RUSF1, MARCHF5, SLC15A5, ZAN, PXK, RHCE, TNFRSF18, PTGER3, GDF9, UMODL1, PEBP4, CBX8, A1CF, BTK, TDRD12, DCAF12L2, IFIH1

Silenced gene: TMEM68
